# Ikzf2 Myeloid Leukemic Driving GSE108367 1

Organism: Mus musculus
Source: Enrichr library RNAseq Automatic GEO Signatures Mouse
Set type: genes differentially expressed between conditions of a GEO RNA-seq study

Up-regulated or higher (250):
Naa60, Peli1, Bcl6, Tbc1d9, Lrp1, Ifitm3, Ptms, Tnfsf13b, Frmd4b, Usp2, Kctd14, Clec4n, Gpr4, Bcl11a, Ptgfrn, Cfb, Slc39a11, Sla, Krt83, Nlrp3, Pilrb2, Nme6, Card10, Limch1, Slc36a2,
Ly6g5b, Kcng1, Cacnb2, Tlr4, Large1, C5ar1, Gm9923, Mogat2, Tspoap1, 9830107B12RIK, Prnp, Clec4a2, Clec5a, Amotl2, Ciita, Mgst2, Apbb1, S100a8, Orm1, Ikbke, Bcl2l11, Stxbp6, N4bp1, Glt1d1, Ggta1,
Slfn2, Rybp, Ndrg1, Trem3, Fgf10, Cnmd, Gm11398, Pik3c2b, Rdh12, Dpp4, Abhd5, Adtrp, Oosp1, Cdk5rap1, C5ar2, Marveld1, Lrg1, Tasl2, Mrgpra2b, Mpzl3, Ltb4r1, Cebpd, Nfil3, Elane, Arsb,
Lyplal1, Nfkbia, Hsd11b1, IL1F9, Naaa, Fcer2a, Prom1, C1galt1, Ms4a4c, Prtn3, Ptch2, Ldhb, Hoxb2, Cds1, Tbkbp1, Chil3, Fhip1b, Mapk13, Tbc1d8, Pik3r6, Ralgps2, Il6ra, Cd300lf, Trem1, Ccnd3,
Zfp1009, Lpo, Pak1, Serpina3f, Skil, Lifr, Nampt, Dock1, P2rx5, Ptges, Chi3l1, Rasgef1b, Gdpd2, Gm6522, Cited2, Ptprj, Tnfsf13, Dhrs7, Mcemp1, Cd7, Irs2, Erln, Plbd1, Olfml2b, Klrb1b,
Gpr84, Tsc22d3, Camp, Il1rl2, Khdrbs3, Abtb3, Xrcc5, Il18rap, Plekha6, Treml4, Tg, Ctnnd2, 4930438A08Rik, Rnf144b, Kctd12, Id2, Carhsp1, Ttc21a, Wfdc21, Mgst1, Pag1, Chit1, Cdkn1c, Ptpn22, Hexb,
Mpo, Vegfa, Daglb, Lyz2, Ano4, Plau, Zfp597, Galm, Pgcka1, Rogdi, Mfrp, Vcam1, Neil3, Treml6, Pilra, Tmem178, Rapgef5, Selp, Cers6, Tlr2, P2ry13, 5031439G07Rik, Nupr1, Ripk4, Gpc1,
Il6st, Ptpru, Klf3, Lilrb4a, Il1r2, Rgcc, 4930523C07Rik, Marchf1, Gm44790, Slc29a4, St3gal1, Chil4, Gm10774, Jaml, Siglece, Enpp5, Mpeg1, Ipcef1, Anxa3, Cfap53, Has2, Trio, Inpp1, Pram1, Ncf4,
Ffar2, Pdgfa, Klf13, Tnfrsf21, Mrgpra2a, F13a1, Lmo1, Homer1, Ces2g, Casp4, Pilrb1, Slco4c1, Chac1, Fam20c, Ahr, B4galt4, Adam19, Igfbp7, C1qtnf5, Gpr157, Gramd2a, Glul, Rpia, Ica1, Sva,
Insr, Sik1, Syngr1, Arid3b, Hdac9, Tnfrsf1b, Serpinf2, Pik3r5, C4b, Rtkn2, Ptprr, Nherf2, Slc6a12, Filip1, Ptgs1, C3, Rgs10, Ptger2, Mcu, Snx10, Emp1, Bcl3, Csf1r, Fam32a, Prdm16

Down-regulated or lower (250):
Abcg8, Abhd4, Acads, Ackr2, Acy1, Adam8, Adcy3, Adgrb1, Adgrg1, Adgrl1, Afp, Agpat3, AI854703, Prg3, Albfm1, Aldh1l1, Aldoc, Amd-ps3, Angptl8, Ankrd37, Anxa9, Dao, Arfip1, Arhgef10l, Arhgef16,
Armcx1, Armcx4, As3mt, Ash2l, Aspa, Bend4, Blvrb, Btg3, CAAA01147332.1, Cacng8, Cad, Calcrl, Capn2, Catip, Cbfa2t3, Ccdc102a, Ccdc154, Cd1d1, Cd244a, Cd68, Cdr2l, Cela1, Celf4, Cers4, Cfap54,
Chd3, Chga, Cib3, Cisd3, Clec18a, Cnnm2, CR974586.6, Crip1, Cttn, Dapp1, Ddx43, Dhcr24, Dio2, Diras2, Dmrt2, Dnaja4, Dnajc10, Dnm1, Dnmt3l, Dock6, Dync2li1, Ecel1, Echdc3, Ecm1, Eef1g,
Egln3, Eid2, Elovl6, Entpd4, Entpd4b, Epop, Erbb3, Espnl, Ext2, Fbxl2, Fsd2, Gaa, Galk1, Galnt3, Galnt6, Gas2l1, Glt28d2, Gm10171, Gm12418, Gm14288, Gm15280, Gm2163, Gm28661, Gm3883, Gnptab,
Golm1, Gpr179, Grm4, Heg1, Hoxa5, Hrh4, Hs3st6, Hyi, Icam1, Ifrd2, Ikzf2, Il3ra, Inppl1, Ipo4, Ivl, Elk3, Kcnn4, Kcnq5, Kcp, Kifbp, Klhl22, Klhl40, Klhl5, Krabd3, Krt18,
Lrfn4, Lrrc8c, Maged2, Mboat1, Mier2, Minpp1, Mpp2, Ms4a6b, Myef2, Myh15, Myl6b, Mylk, Myo10, Nectin2, Nedd4, Nefh, Ninj1, Nlgn2, Nme9, Nqo1, Nsmf, Nt5dc2, Nucb1, Obscn, Pank1,
Parp8, Parvb, Pcbp4, Pde6d, Pdgfrb, Pdia5, Pear1, Pex6, Pfkl, Pfkm, Pgrmc1, Pheta2, Phf21b, Phyh, Pi4k2b, Piwil2, Pkp3, Plgrkt, Plod1, Plvap, Pm20d1, Ppfibp1, Ppm1e, Prickle1, Proser2,
Psat1, Psmb8, Pgf, Rap1gap, Rapgef4, Rasgrf2, Rbm20, Rbm24, Rbpms2, Rcl1, Rftn1, Rgs11, Rgs18, Rhox10, Ripk3, Rnd2, RP24-560O24.2, Rps6kl1, Scarf2, Sdsl, Shmt2, Siglec15, Slc25a4, Sat2, Slc39a14,
Slc39a6, Lat2, Snap47, Sncaip, Sord, Sox12, Spata31f1a, Spef1l, Spsb4, Srxn1, St14, Stag3, Stn1, Stxbp1, Suox, Susd5, Taf9, Tap2, Tdg-ps, Tespa1, Them6, Thop1, Tle6, Tmem109, Tmem156,
Tmem237, Tmem254, Tmprss3, Tnik, Tnk1, Top1mt, Tpst1, Trpm2, Trpm4, Trpv2, Tspear, Ttc12, Ttc21b, Ttll12, Tubb2a, Tubb6, Vat1, Vmn2r84, Wdr95, Zbtb4, Zbtb40, Zeb2, Zfp105, Zfp248, Zkscan17

Study: GSE108367
